Organism: Homo sapiens
Source: Harmonizome dataset CMAP Signatures of Differentially Expressed Genes for Small Molecules
Set type: small molecule perturbation
Association: gene-small molecule associations by differential expression of gene following small molecule perturbation
Measurement: gene expression by microarray

Increased expression (99):
ITGA2B, CSF1, GRIK2, CEACAM1, HROB, KCNG1, ZNF334, INPP4A, PQBP1, BMP1, C1orf54, GREM1, RARG, GLYAT, DNAH17, RB1, URB1, JAG1, CUL3, COL4A3, GUCY1A2, PRKX, S100A11, DHX34, SLC34A2,
LOX, ARHGEF12, GABRR2, PLXND1, RRP12, COL8A1, SOX21, PDIA2, SERPINB13, CNGB3, CTNND2, CD82, APOE, LTBP4, ELP6, CSHL1, MTUS1, SYNE3, SARM1, PPIL2, CLSTN3, CSPG4, LYL1, ERAP1, ERN2,
QPCT, APC, NGF, DTNB, TFEB, STON1, NPR1, TBC1D30, KLHL22, PHLDB1, ANXA2P1, FAM163A, ENTPD4, RGS12, BACH2, GJA8, SPTBN5, ELK4, ZIM2, FOXN3, NDUFA5, CACNA1S, RABGAP1, CNN1, PPP3R1,
NF1, HIC2, LDAH, DGKE, HIPK3, NCR1, HOXB5, GGT1, RPS6KA2, PRAMEF11, LAT2, SAMSN1, PROSER1, SPINK1, DOCK6, GALNT14, NAB2, RREB1, B3GAT1, HOMER3, N4BP2L1, LOC202181, ZNF268, LIPG

Decreased expression (99):
ABCB8 ACADS ALG12 ALPK1 ARHGAP10 ARHGEF16 ASCC1 B3GALT4 B4GALNT1 B9D2 CCDC198 CCDC69 CDADC1 CDIP1 CDK6 CDKN1A CENPO CHMP6 CIRSR COG7 CTSF DCAF4 DDX31 EDAR ENTPD5
EXD3 EYA4 FAM184A FBRS FBXO2 FBXW7 FKBP5 FMO4 FRS2 FUT1 GSTCD H1-6 H2AC13 H2AC14 H2AC17 H3C3 HIVEP3 HLA-DMA HSD17B14 IL12A IQCC KCTD15 KIF13B KLHL36 LOC257152
LRRC37A4P MACF1 MED15 MFGE8 MFSD11 MGC12488 MRPL46 MRPS18C MTERF4 MUC3B NFKBIL1 NXPH4 ODF2 OPA3 OR1G1 OR7E47P PAFAH2 PARM1 PLD3 PLEKHA6 POLR3D PRKG2 PRR7 PTK6 PTPRS
QSER1 RBMS3 ROM1 SAYSD1 SCN1B SEMA4D SLC12A8 SLN SMARCB1 SPTBN2 SSBP3 STK25 THBS3 TICAM1 UNKL WDR33 YPEL1 ZBTB22 ZDHHC18 ZFP30 ZMAT5 ZNF415 ZNF446 ZNF76

Gene list: hyoscyamine-5099
